Gene list: BRD-K04238122
Species: Homo sapiens
Database: Harmonizome dataset LINCS L1000 CMAP Chemical Perturbation Consensus Signatures
Set type: small molecule perturbation
Association: gene-small molecule associations by differential expression of gene following small molecule perturbation
Measurement: gene expression by L1000 assay

Increased expression (251):
TUBAL3 ARSF CHP2 SLC9A2 SYNJ2BP KBTBD11 KLHL4 GPC5 SLC28A2 CHST5 BRD7P3 H1-0 ITGA7 CWH43 GRAMD1B ACSBG1 PPARGC1A EXO1 LHCGR NR5A2 OAT HSD3B1 PIAS1 XPNPEP3 ALOX12B
PXMP4 SSTR1 PAX6 PAFAH2 INTS13 HTR4 COQ6 AASS FAM234B KLHDC8A CRHR2 GREM1 KLK1 AGFG2 CLCA1 FABP7 WNT1 PPP2R5B LCT TMEM158 SNRPN CALML5 SLC25A37 PKP2 DPP8
CHRNA6 CNTN1 HHLA2 DENND4C MST1 PPY2P PTCD3 TXLNG CHRNA5 H2AC25 COQ8B SI ARVCF POU2F3 HSD3B2 CASP5 ATP1B2 HCRTR1 TRAF3IP3 SSBP2 FASTKD1 PGM5 FKBP1A ABHD6 KCNK7
NHERF4 PLAC1 PUM2 TXN2 NBEA KRT2 DSC1 GLOD4 EFCC1 TRIM14 CDADC1 TRIM46 CYP19A1 IL1R2 DEGS1 ROGDI PCMTD2 RYR3 EP300 GALR3 USP4 FA2H TNFRSF11A IVD HEATR3
ZG16 GUCA2A P2RY4 SDHAF3 NARS1 SLC26A3 GPLD1 KLHL23 MPPED2 ZNF500 UQCR10 SLC4A4 IFFO1 TSPAN7 RLBP1 KRT85 POLR3G LRRC19 ACTL8 PMS1 DNTT SLC16A10 MCHR1 CD1E DENND2A
PRKCA BRME1 CSRNP3 CROCCP2 H4C1 MLF2 PTGDR2 MCAT FER NSUN5P1 KRT31 ANKRD40CL INHA LORICRIN PLA2G5 MPHOSPH8 CCR3 CPVL IQGAP2 SH3BGRL EPHX2 KCNIP1 EFR3A CDC42EP1 TIGAR
ABCD2 CD3E SLC13A2 WASF3 CAPRIN2 SCO2 DNAJC22 EFNB1 CENPBD2P GCG GATA6 AQP2 TCEAL9 SCAI KRT32 HESX1 FNTB ITPKA MCPH1 BEST2 RNF186 TUBBP5 GLIPR1 TAS2R8 CCDC82
NPAP1 FLVCR2 GNA12 ASB7 DEFA5 ABHD3 B3GALT5 CREB1 NAP1L2 UNC93A FZD3 DCT ANKH CDKL5 DNAH9 STAT1 B3GALT1 DOCK3 BCO1 KRT33A DRD3 AKT3 BLM SNTB2 ANGEL1
AP4E1 CLEC16A HNF4G PDZD2 H1-6 PEX11A TCF7 CPA4 EDN3 NME6 SLC25A17 GNE AP3S2 CILK1 CTAGE11P CASD1 MTNAP1 HSPA12A SMPDL3A LARS1 UNG TRMT2B UMOD ARHGEF10 AGPAT5
IFT27 NDUFA9 BTNL8 LY6G6C FGL2 SGSM3 WWOX KDM4C FLCN RAD52 PCDHGC3 PANK3 JOSD1 PPP1R12B SUV39H2 HTR1D MUC3A GUCA2B GNB1L GIPC2 SIGLEC7 TRIM9 SEC14L4 ERCC4 MUTYH
ACACB

Decreased expression (211):
BCKDHA, TIMP1, KAT5, SPAG7, ZPR1, PSMB4, FIBP, FTH1, NNMT, ADIRF, BCL7B, HOXB2, DDX43, DPP3, KALRN, TRIM13, KHDRBS1, DCPS, SEM1, SLPI, CD226, NSD3, RAB13, LY6G6D, RAB27B,
HSD17B3, FTSJ1, MYL2, FUZ, SHANK2, SF3B2, RABGGTA, C3, GMEB2, C4BPA, HDAC6, ST7, TNNC1, PHTF1, MYOM1, PRDX4, PSMD4, DNASE1L1, TNFRSF1B, TFPI, DDB2, TBCB, CCL19, SPAG6, PMF1,
CPSF4, CHD3, NSD1, PTPRU, ADAMTS2, AIP, RBM15B, LRRC36, GNL2, DNTTIP2, GPN2, F7, C1GALT1, RPL35A, IL21, EYA3, ZFPL1, APOL1, ELF3, LAMB3, FOSB, DDHD2, FGGY, AQP1, ITGBL1,
LTA, CYTIP, RPL11, EMP1, WDR13, PCK2, ANXA4, CELSR2, C2, ANXA11, KIT, ITGB8, PARL, DLGAP1, ARNT, ZNF132, CARTPT, UVRAG, AIM2, HOXB6, CAPN1, KIFAP3, DGCR11, TEC, NISCH,
GPKOW, MAPK9, RBBP8, FLOT1, TACSTD2, NNT, TFPT, PPA1, CDK14, KRT17, COX7A1, SSH3, GTF3C5, SLC9A8, CKMT2, GNA15, MUC1, PAX8, SENP6, CAMSAP1, SCNN1A, NPC1, ENTPD3, UXT, HOXB3,
PRSS1, POFUT1, UBE2V1, MEGF9, HTATIP2, PSMC3, ARHGAP24, ACVR1, NDST2, SQSTM1, CST3, CXCL2, ID1, PEA15, PSMB7, PRAF2, SEPTIN11, GSTM5, AMOTL2, PGR, CH25H, TSR2, BTN2A3P, TBC1D13, WSB2,
TCEAL4, PRSS23, CLEC1B, TJP2, SGK1, MASP2, HLA-DOB, RPS8, CCR5, TUBA3D, C3AR1, C14orf93, SIAH2, ZNF274, SMARCA4, NAPG, ITPKC, HSPB3, FBXO42, POLR3C, CP, RPL3, CCL21, SELL, EXOSC7,
APOBEC3F, CYP2E1, GOLIM4, ACTL6B, MATN1, TP53BP2, FBXO40, WFDC2, LAPTM4B, MUC5B, ASCL1, DDX54, NFIX, MXD1, H6PD, PSMB1, MMP13, SPDEF, RBM15, HSPB8, CYTH2, PTPN2, PTGDS, ZNRD2, RPA2,
GTF2IRD1, HTT, DNM3, TCL6, HMGCL, FOLR1, CHERP, MMP19, PIR, PITRM1, ECH1
